# Palovarotene

Organism: Homo sapiens
Source: Enrichr library LINCS L1000 Chem Pert Consensus Sigs
Set type: genes differentially expressed after treatment with a drug or compound
Resource: https://maayanlab.cloud/sigcom-lincs/#/Download

Up-regulated or higher (242):
ABLIM1, ACKR3, ADD3, ADI1, ADM, AGR2, AK4, AKAP12, AKR1B10, AKR1C3, AKT3, ALCAM, ALDH1A1, ALDH1A3, ALDH3A1, ALOX5, ALOX5AP, ANXA1, ANXA10, ANXA3, AP1S2, APBB2, APOC1, ARHGAP26, ATF3,
ATP5MC2, ATP5PD, BCL2A1, BMP4, BMP7, BST1, BTG2, C5AR1, CCNB1IP1, CD200, CD300A, CD52, CD69, CD74, CDC42, CENPU, CFD, COBLL1, COL5A2, COMMD10, COX7B, CPA3, CPD, CSGALNACT1, CSTA,
CTSK, CTSS, CXADR, CXCL5, CXCL8, CYBB, CYP1B1, CYP4B1, DDIT4, DHRS3, DNTT, DUOX2, EFEMP1, EFNB2, ELF3, ELP5, EMX2, ENO2, ERAP2, EVI2A, FABP4, FAM162A, FBP1, FCER1G, FGB,
FHL1, FOSL2, FPR1, FXYD5, G6PD, GALNT12, GATA2, GATA6, GDF15, GIMAP6, GINS1, GLIPR1, GLUL, GNAS, GPRC5A, GPX1, GPX2, GSTO1, GSTZ1, HBB, HDDC2, HES1, HHEX, HILPDA, HK2,
HLA-DRA, HLA-DRB1, HMOX1, HOPX, HOXA5, HOXB7, HPGD, ID4, IQGAP2, ITGAE, KCNJ15, KCNJ2, KDM3A, KLF2, KLF9, KLHL24, KLRB1, KRT13, KRT19, KRT7, KYNU, LAPTM5, LBH, LHFPL2, LMO4,
LPXN, LSM1, LTF, LXN, LYZ, MAL, MAPKAPK5, MAT2B, MDFIC, METRN, MGAM, MLF1, MMP12, MMP7, MORC4, MPO, MS4A4A, MSR1, MYB, MYO5C, NEBL, NINJ1, NMB, NME4, NPC2,
NQO1, OAS2, OLFM4, P4HA1, PADI3, PAN2, PBX1, PCNA, PDE4D, PDE8B, PDP1, PFDN5, PFKL, PIK3R1, PLAC8, PLBD1, PLIN2, PLN, PLOD2, PLPBP, PLS1, PPARG, PRKCH, PRPF4, PSCA,
PTGIS, PTP4A1, RABGAP1L, RAD23B, RARRES1, RFC5, RGS4, RHOB, RPL36, RPS27L, RRAGD, RSL24D1, S100A8, S100A9, S100P, SAP30, SCYL3, SEC61G, SELENOT, SELL, SESN1, SIDT1, SLC15A2, SLC2A10, SMAD3,
SORL1, SPAG4, SPOCK1, SPP1, SPRR3, SRC, SRGN, SRPX2, ST3GAL5, STAT4, STEAP1, STOM, STX8, SULF1, TARP, TENT5C, TFF1, TGIF1, TMEM123, TMEM230, TNFAIP2, TNFAIP3, TNFAIP8, TNFSF4, TNIK,
TOP2B, TOX3, TPD52L1, TPM4, TPSAB1, TSC22D3, TSPAN14, UBE2E1, UCHL1, UPK1B, VAMP8, VCAN, VEZF1, VSIG4, YPEL5, ZBTB38, ZNF91

Down-regulated or lower (246):
A2M, ABHD6, ACADVL, ACOT7, ACTA1, ACTC1, ADAM28, ADCY9, ADGRG2, AGPAT5, AHNAK2, AKR7A2, AKR7A3, ALDOB, AMDHD2, ANPEP, AQP3, ARNT2, ASMTL, ASS1, ATP1A1, ATP2A2, AZGP1, BCAM, C1S,
C2CD5, C4BPA, C7, CA10, CALCA, CALCB, CANT1, CARD10, CAV1, CAVIN3, CCL19, CD1E, CDA, CDIPT, CGA, CHGB, CHL1, CHRNA9, CHST1, CIT, CKM, CMAS, COL15A1, COL16A1, COL2A1,
COL3A1, COL4A2, COL9A3, CRCT1, CXCL13, CXCL14, CYP26B1, DCLK1, DDX3Y, DEGS1, DLK1, DLX2, DMD, DNAJA3, DNAJB6, DYSF, E2F2, EEF1A2, EIF1AY, ELAC2, ELOVL4, EXT1, F3, FBN2, FBXO2,
FDPS, FILIP1L, FKBP4, FLNC, FLRT2, FST, FXYD6, FZD2, GAL, GAS6, GNAI1, GNL2, GPC3, GSE1, HABP2, HAL, HMGN3, HOMER2, HOXC10, HOXC6, HSPA4, HSPA8, HSPB3, HSPB8, IFI27,
IGF2BP3, IL17B, INTS13, ISG15, ITGA7, ITPRID2, IVD, KCNK3, KCTD12, KDM5D, KIF14, KIF5B, KLC1, KLHDC10, KLHL41, KLK2, KLK5, KRT14, KRT16, KRT17, KRT23, L1CAM, LAMB3, LAP3, LGALS2,
LGR4, LPCAT1, LY6E, MAFB, MAGED2, MATN2, MGLL, MIA, MICAL1, MICALL2, MMP9, MRPS2, MSLN, MT1E, MT1X, MTA1, MYH3, MYL1, NADK, NCOR2, NEFH, NEFM, NELL2, NIT1, NMNAT2,
NOC2L, NPTX2, NPY1R, NUP85, OBSL1, OLFM1, ORC1, OSBPL10, OSBPL3, PAEP, PAFAH1B1, PAPSS1, PCCA, PCSK1, PCSK6, PDZD2, PDZK1, PEG10, PELI1, PEX5, PGBD5, PHLDA2, PIEZO2, PKP1, PKP2,
PLCB3, PLEKHA5, PLXNA1, PODXL, POLR3G, PRUNE2, PTHLH, PTN, PXDN, QPRT, RAMP1, RAP2A, RBM26, RBM34, RELB, RET, RFTN1, RGS13, RPS4Y1, RRS1, RTN2, RUFY3, SACS, SDHA, SELENOP,
SERPINA1, SERPINA5, SERPINE2, SERPING1, SEZ6L2, SGK1, SH2B3, SLC20A1, SLC26A2, SLC30A1, SLC35E2B, SLC43A3, SLCO3A1, SNAI2, SNAP25, SOCS1, SOWAHC, STAR, STEAP3, STK17A, STUB1, SYBU, TAGLN, TENT4A, TMEM176A,
TMEM176B, TNFRSF21, TNNC2, TNNI1, TNNI2, TNNT1, TRAPPC3, TSPAN8, TTN, TUBA4A, TUBB2A, TUBB2B, TUBB4B, TUBGCP5, USP13, USP6NL, VNN1, WFDC1, WLS, ZC3HAV1, ZCCHC24
